BRD-A18328003_GDC-0980_BT20_3_h_1.11_um
Homo sapiens, Harmonizome dataset LINCS L1000 CMAP Signatures of Differentially Expressed Genes for Small Molecules

Set type: small molecule perturbation
Association: gene-small molecule associations by differential expression of gene following small molecule perturbation
Measurement: gene expression by L1000 assay

Increased expression (56):
1060P11.3, ACLY, APLP2, APOD, ARID5B, BCL6, BEX1, BEX3, BTG1, CD163, CD36, CD99, CDKN1B, CEBPD, CHIC2, CPE, DEPP1, ELOVL5, ERBB3, FOXN3, GARRE1, GATA3, GLUL, GSTM3, GULP1,
HECA, HOXC6, IGFBP5, IRS2, KLF9, KLHDC2, LSM14A, MFAP5, MTUS1, NBR1, NDFIP1, NEAT1, PALMD, PDCD4, PELI1, PIK3IP1, REXO2, RHOBTB3, SAT1, SCGB2A2, SELENOP, SERPINA3, SESN1, SOD2, TIMP3,
TMT1A, TNFSF10, TOP2A, TSC22D3, TXNIP, VAV3

Decreased expression (32):
- ADGRL2 (adhesion G protein-coupled receptor L2)
- APOBEC3G (apolipoprotein B mRNA editing enzyme catalytic subunit 3G)
- CDKN1A (cyclin dependent kinase inhibitor 1A)
- CXCL13 (C-X-C motif chemokine ligand 13)
- DNAJB1 (DnaJ heat shock protein family (Hsp40) member B1)
- DUSP4 (dual specificity phosphatase 4)
- EFNB2 (ephrin B2)
- EPHA2 (EPH receptor A2)
- FOSL1 (FOS like 1, AP-1 transcription factor subunit)
- FTH1 (ferritin heavy chain 1)
- GATA2 (GATA binding protein 2)
- HBEGF (heparin binding EGF like growth factor)
- HES1 (hes family bHLH transcription factor 1)
- IER3 (immediate early response 3)
- JMJD6 (jumonji domain containing 6, arginine demethylase and lysine hydroxylase)
- MAT2A (methionine adenosyltransferase 2A)
- MYC (MYC proto-oncogene, bHLH transcription factor)
- NIBAN1 (niban apoptosis regulator 1)
- NQO1 (NAD(P)H quinone dehydrogenase 1)
- NXT1 (nuclear transport factor 2 like export factor 1)
- PHLDA1 (pleckstrin homology like domain family A member 1)
- PHLDA2 (pleckstrin homology like domain family A member 2)
- PLAUR (plasminogen activator, urokinase receptor)
- PNP (purine nucleoside phosphorylase)
- RBP1 (retinol binding protein 1)
- RGS3 (regulator of G protein signaling 3)
- SDC4 (syndecan 4)
- SFN (stratifin)
- SLC4A4 (solute carrier family 4 member 4)
- SLPI (secretory leukocyte peptidase inhibitor)
- SMAD7 (SMAD family member 7)
- TNC (tenascin C)
